Organism: Homo sapiens
Source: Harmonizome dataset LINCS L1000 CMAP Chemical Perturbation Consensus Signatures
Set type: small molecule perturbation
Association: gene-small molecule associations by differential expression of gene following small molecule perturbation
Measurement: gene expression by L1000 assay

Increased expression (1):
- GAPDH (glyceraldehyde-3-phosphate dehydrogenase)

Gene list: CAY-10415
